Organism: Homo sapiens
Source: Harmonizome dataset LINCS L1000 CMAP Signatures of Differentially Expressed Genes for Small Molecules
Set type: small molecule perturbation
Association: gene-small molecule associations by differential expression of gene following small molecule perturbation
Measurement: gene expression by L1000 assay

Increased expression (5):
CLC IGFBP5 NID2 STC1 TXNIP

Decreased expression (9):
- CTNNAL1 (catenin alpha like 1)
- FZD2 (frizzled class receptor 2)
- GPX1 (glutathione peroxidase 1)
- GRN (granulin precursor)
- RNH1 (ribonuclease/angiogenin inhibitor 1)
- SCML1 (Scm polycomb group protein like 1)
- SRSF7 (serine and arginine rich splicing factor 7)
- TFRC (transferrin receptor)
- TSPAN8 (tetraspanin 8)

Gene set: BRD-A00546892_BIPERIDEN_PC3_6.0_h_10.0_um
